Set: MGS1107 Murine C2C12 myoblast SFMBT1 KO v WT GSE24346
Species: Mus musculus
Database: Enrichr library SysMyo Muscle Gene Sets
Study: GSE24346
Set type: genes differentially expressed in disease samples or models against controls
Resource: http://sys-myo.rhcloud.com/

Up-regulated or higher (145):
Ndn, Twf1, Card19, Elmod2, Mymk, Mmp2, F2r, Plat, Ugp2, Pdk4, Armcx2, Gusb, Ppic, Postn, Asah1, Adam10, Srl, Pde2a, Sh3bgr, Atxn7l3b, Olfml2b, Sfrp2, Ak4, Tmem68, Phtf1,
Fkbp9, Msc, Pxdn, Gpr180, Col5a1, Pltp, Tnnc2, Cbfb, Col1a2, Lrp12, Col1a1, Klhl9, Tmem176b, Cryz, Pla1a, Tnnt1, Lnpk, Bgn, Clns1a, Ak1, Deptor, Capza2, Rnf149, C1qtnf6, Sec23a,
Megf10, Mllt11, H1f2, Crtap, Znhit3, Slc25a17, Sprr1a, Tgoln1, Ccng1, Tnnc1, Gas6, Vcan, Plxnd1, Gk5, Clptm1l, Ecm1, Acta1, Eif4g2, Ly6a, Wasf2, 1600012H06Rik, H2bc4, Bhlhb9, Pdlim3, Fundc1,
Tnni1, Pofut2, Tmx1, Ccn2, Myh3, Neat1, Ephx1, Pola1, Bhlhe40, Srp9, Vgll2, Gdf15, Abcg2, Ogn, Tsr1, Reep3, Cd34, Bpnt2, Synpo2l, P3h4, Pdgfc, Fbn1, Myog, Tcn2, Lgals9,
Slc35a1, Mgst1, Dbt, Rap2c, Mdn1, Scpep1, Cdhr1, Mylpf, Serpine2, Ccni, Ywhab, Islr, Mmgt1, Tnc, Mybph, Letmd1, Apobec2, Tinagl1, 2610306M01Rik, Serpinb9b, Gadd45g, Pus10, Cstf2t, Lhfpl2, Avpr1a,
Nefm, Jdp2, Pfn2, P4ha2, Cyp1b1, Ndufaf1, Gns, Gas2, Col12a1, Cd24a, Kdelr3, Polr2m, AW549877, H3f3b, Igsf5, Actc1, Rcn1, Dynlt3, Acox1, Pkia
